NOL8
Homo sapiens, CM4AI KOLF21J CRISPRi Gene Perturbation Atlas, Harmonizome

Up-regulated genes (343):
FKBP6, BDKRB2, TOGARAM2, ZNF440, SERTM1, SPDYE5, KRT17, JAKMIP3, SLC25A53, RETSAT, SLC4A10, FMNL1, FGFR3, AMIGO2, DDX27, PANX2, VAPA, SLC35C1, ICAM1, SOD3, ZNF597, TMEM86B, PNLIPRP2, CNGA1, ARPC2,
AQP7, EPB41, PCDHA1, TMEM200B, ICAM3, HTRA3, GDF5, ZNF223, PARP10, APBB1, CASP8, GCK, ADM2, SLFN5, ERCC4, PABPC1L2A, MAFA, PRRT1, PCDHB16, TOMM7, TRPM6, CRAT, SOCS3, CA3, SCN1A,
LECT2, MOG, SDR42E2, C8orf48, IL36R, ZNF671, RCN3, GFRA1, GPR146, KCNIP3, CCT3, ADAM8, KLHDC8B, COX6A2, PPIP5K1, BTC, CD4, SLC25A12, FAM78A, NEK6, MISP3, TSPAN10, ADRA1A, HTR2B, AAR2,
TMEM141, RCSD1, BTBD19, TRIM58, CALCA, DCLK2, H4C11, KCNF1, C1orf167, ZNF605, CYP7B1, CFAP97D2, HS3ST6, CUX1, FEM1A, OSTN, PRSS50, GTF2IRD2B, RCE1, CCL28, CD36, SLC35A2, MANSC1, PLXNA3, ZNF747,
SERPIND1, MRPL9, CLK4, MTMR11, CCND3, SLC25A28, DUSP13B, PRR15L, TSHR, LRRTM3, TMEM182, MALL, SOX9, ZAR1L, HNRNPA1L2, MPPED1, THRA, RPS15A, CCDC196, LRRC26, MAP6, SOX15, RENBP, DACT2, MED8,
ART3, MLKL, TMOD1, RPL30, FAM43A, ELN, LAMP2, AP4M1, UQCRHL, RSPH1, SMIM41, KIAA0753, UPK3A, HELT, ARSD, ZNF786, PYCARD, IL18BP, NUP133, CCDC154, EOLA1, NIBAN3, HMCN1, HSD11B1, OSBP,
RNF222, SHF, MTX3, FAM47E, LOXL3, ASIC1, RDH5, NRN1L, SLC7A7, SNX32, ZNF34, ZNF547, MARCHF1, BMI1, ZNF224, IL12RB2, APBB3, FEZ2, ZNF446, PYCR3, PIWIL3, AKR1E2, STBD1, MED18, MOB3C,
PATL1, NANOGNB, ATP10A, TXNIP, FDX2, IRAK3, KIF20A, REEP6, PIGA, CRISPLD2, BCL11A, ARSJ, TGFB1, HECTD3, MYL5, CYP8B1, SLC44A3, CRIP2, PLEKHG4, UBA7, ASPA, ROM1, TRIM35, RNF145, DENND2D,
ANKRD36B, SPTBN4, ARHGAP6, TMEM128, ZNF527, ZNF773, RBM43, ZNF721, GRIN3B, PIK3R6, PABPC5, COL24A1, RCBTB2, DNAJB13, PCDH17, KLF16, STRC, CADM3, ZNF30, MYL7, PTGES, BAIAP2, PARP9, DSTYK, KLF9,
KLF11, TRPC6, ZNF517, OAF, IL21R, EGFL7, NHLRC2, SLC6A18, PPM1N, ARL3, GUCY2C, CAMK2B, PTK2B, LRRC27, TMPRSS9, SPMIP6, PTGES3L, CASKIN2, CNKSR1, H4C16, PRDM16, ZNF502, COQ7, WDR82, PCOLCE,
UBE2U, PEX11A, PF4, FRS3, CASR, KHK, DLGAP3, SORBS3, PRMT2IP, AK1, AOAH, CTHRC1, CRACR2A, TAOK2, RPUSD1, CC2D1A, KHNYN, DNAH10, PPAT, MAGEA4, DPPA3, ABCC6, PSMB9, ATP8B4, TSPAN12,
LRRC3B, DHRS9, CACNA1E, ZNF205, KCNH6, SLC66A1, CRB2, ROBO3, SCN11A, CPZ, ARMCX1, WFS1, HACD4, TYMP, SPMIP2, RABGAP1, LOC124904542, PLAC8, SPAG1, CMYA5, BSPRY, NOL3, UBE2O, C2orf81, CNTNAP3C,
PFDN4, ZBED8L, HSPA1L, CATSPERE, MX1, KCND1, RAG2, FLT3, GNMT, THNSL2, NPTXR, ZNF432, TMEM115, MAN2A2, LIN7C, CRYAB, NR2E3, ULBP3, FBXO45, BTBD6, ZNF687, UCK1, HSF5, HCK, ADAMTS1,
SCRG1, RIN3, PTGDR, GPBAR1, OR52P1, CYB5R5, ELL3, CLPTM1L, HCST, JMJD4, TMEM167B, DOC2B, GPX1, ECRG4, PTPN7, RIMS4, PHETA2, SLA
